CPC014 PC3 24H-s1142-10.0
Homo sapiens, Enrichr library LINCS L1000 Chem Pert

Set type: genes differentially expressed after treatment with a drug or compound
Resource: https://clue.io/

Up-regulated or higher (32):
APOBEC3A, APOD, ASGR2, ATP5F1D, ATXN1, ATXN10, CYP1A2, DCAF11, DPT, F3, GRK6, HSPG2, INSL3, JPT2, KRT4, LHFPL6, MLEC, NFIB, NOLC1, NPAS2, NR2E3, NR3C1, NR3C2, OGFOD1, PAX4,
PHC1, PLCE1, PTMA, PTPRO, RTN3, SYTL2, TBC1D1

Down-regulated or lower (71):
- CASP3 (caspase 3)
- RFC2 (replication factor C subunit 2)
- BAZ2A (bromodomain adjacent to zinc finger domain 2A)
- HNRNPH2 (heterogeneous nuclear ribonucleoprotein H2)
- CTTN (cortactin)
- CARMIL1 (capping protein regulator and myosin 1 linker 1)
- BTC (betacellulin)
- CHIC2 (cysteine rich hydrophobic domain 2)
- BTG3 (BTG anti-proliferation factor 3)
- USP14 (ubiquitin specific peptidase 14)
- BNIP3L (BCL2 interacting protein 3 like)
- NNT (nicotinamide nucleotide transhydrogenase)
- ARID3B (AT-rich interaction domain 3B)
- ANXA11 (annexin A11)
- DNASE1L1 (deoxyribonuclease 1 like 1)
- DSG2 (desmoglein 2)
- CCL5 (C-C motif chemokine ligand 5)
- C10orf95 (chromosome 10 open reading frame 95)
- COQ8B (coenzyme Q8B)
- ARIH2 (ariadne RBR E3 ubiquitin protein ligase 2)
- CCN2 (cellular communication network factor 2)
- DHRS12 (dehydrogenase/reductase 12)
- FBXL6 (F-box and leucine rich repeat protein 6)
- GP2 (glycoprotein 2)
- HNRNPL (heterogeneous nuclear ribonucleoprotein L)
- PLCB3 (phospholipase C beta 3)
- KLF9 (KLF transcription factor 9)
- LYRM1 (LYR motif containing 1)
- C3 (complement C3)
- ELF5 (E74 like ETS transcription factor 5)
- HEBP1 (heme binding protein 1)
- HDAC6 (histone deacetylase 6)
- ACAT1 (acetyl-CoA acetyltransferase 1)
- JMJD6 (jumonji domain containing 6, arginine demethylase and lysine hydroxylase)
- HROB (homologous recombination factor with OB-fold)
- GNPDA1 (glucosamine-6-phosphate deaminase 1)
- PUM2 (pumilio RNA binding family member 2)
- NAXD (NAD(P)HX dehydratase)
- CACNB1 (calcium voltage-gated channel auxiliary subunit beta 1)
- CALU (calumenin)
- ARPC2 (actin related protein 2/3 complex subunit 2)
- SKIC2 (SKI2 subunit of superkiller complex)
- SLC19A4P (solute carrier family 19 member 4, pseudogene)
- GFPT1 (glutamine--fructose-6-phosphate transaminase 1)
- ARPP19 (cAMP regulated phosphoprotein 19)
- DICER1 (dicer 1, ribonuclease III)
- BABAM2 (BRISC and BRCA1 A complex member 2)
- ARID5B (AT-rich interaction domain 5B)
- MVB12B (multivesicular body subunit 12B)
- CASKIN2 (CASK interacting protein 2)
- DNM1 (dynamin 1)
- STAT5B (signal transducer and activator of transcription 5B)
- GFAP (glial fibrillary acidic protein)
- CEP83 (centrosomal protein 83)
- AFM (afamin)
- RPN1 (ribophorin I)
- ABCG4 (ATP binding cassette subfamily G member 4)
- CLN5 (CLN5 lysosomal BMP synthase)
- CALM1 (calmodulin 1)
- PSME2 (proteasome activator subunit 2)
- AK2 (adenylate kinase 2)
- C2 (complement C2)
- ADK (adenosine kinase)
- ESS2 (ess-2 spliceosome associated protein)
- CCL18 (C-C motif chemokine ligand 18)
- ABHD2 (abhydrolase domain containing 2, acylglycerol lipase)
- ATXN7L1 (ataxin 7 like 1)
- HDGFL3 (HDGF like 3)
- KXD1 (KxDL motif containing 1)
- COPB2 (coat protein complex I subunit beta 2)
- SPAG7 (sperm associated antigen 7)
